Organism: Homo sapiens
Source: Enrichr library LINCS L1000 Chem Pert
Set type: genes differentially expressed after treatment with a drug or compound
Resource: https://clue.io/

Up-regulated or higher (25):
- PIP4K2A (phosphatidylinositol-5-phosphate 4-kinase type 2 alpha)
- OCEL1 (occludin/ELL domain containing 1)
- ASRGL1 (asparaginase and isoaspartyl peptidase 1)
- ZNF783 (zinc finger protein 783)
- PDE6G (phosphodiesterase 6G)
- NUBP2 (NUBP iron-sulfur cluster assembly factor 2, cytosolic)
- SNCA (synuclein alpha)
- PRKX (protein kinase cAMP-dependent X-linked catalytic subunit)
- RTN3 (reticulon 3)
- ANK1 (ankyrin 1)
- NFIB (nuclear factor I B)
- SLC25A4 (solute carrier family 25 member 4)
- ZNHIT2 (zinc finger HIT-type containing 2)
- PLA2G2E (phospholipase A2 group IIE)
- ULK2 (unc-51 like autophagy activating kinase 2)
- IPPK (inositol-pentakisphosphate 2-kinase)
- SNHG20 (small nucleolar RNA host gene 20)
- PIP (prolactin induced protein)
- APOA1 (apolipoprotein A1)
- IFNA14 (interferon alpha 14)
- ATP6V0C (ATPase H+ transporting V0 subunit c)
- GSAP (gamma-secretase activating protein)
- ZC3H7B (zinc finger CCCH-type containing 7B)
- ARHGAP19 (Rho GTPase activating protein 19)
- INPP5B (inositol polyphosphate-5-phosphatase B)

Down-regulated or lower (16):
MAPKBP1, BMP7, ARHGAP28, CA12, ZNF862, ZNF91, TXNDC9, DSG2, CLDN14, NAXD, ALPG, CDK2, LILRB3, CD33, TIMM17B, CAPN10

Gene list: CPC019 PC3 24H-BRD-K33116223-10.0
